Organism: Homo sapiens
Source: Harmonizome dataset LINCS L1000 CMAP Chemical Perturbation Consensus Signatures
Set type: small molecule perturbation
Association: gene-small molecule associations by differential expression of gene following small molecule perturbation
Measurement: gene expression by L1000 assay

Decreased expression (14):
POLR2I, COX6B1, MT2A, EIF3K, BID, ZFP30, TBCB, CEACAM7, GPI, CCDC92, RBM42, MT1X, CAPNS1, TMEM147

Gene list: BRD-K56883821
